Gene list: CPC002 PC3 6H-fccp-10.0
Species: Homo sapiens
Database: Enrichr library LINCS L1000 Chem Pert
Set type: genes differentially expressed after treatment with a drug or compound
Resource: https://clue.io/

Up-regulated or higher (39):
GTF2H2B, CADM4, ERLIN1, RASGRF1, AP2S1, DBP, PHKB, RBM15B, ASRGL1, CORIN, KIF5C, CDH3, CLDN7, AGO2, PTK2B, ATXN10, CARMIL1, SNCA, CDHR1, NOS3, APOE, ADH5, GRID2, PAX8, ANP32A,
UBQLN2, UBE2C, CAT, CCL25, AQP1, EPOR, ARID5B, CEP83, DYNC2LI1, ESR1, COPS7A, DRD2, C2CD5, CBLL1

Down-regulated or lower (7):
ALDH6A1, API5, ATP2B3, CEP104, CHD3, FBLN2, MOG
